# T0901317 Tumor-HT-29 24hrs GSE77039

Organism: Homo sapiens
Source: Enrichr library RNA-Seq Disease Gene and Drug Signatures from GEO
Set type: genes differentially expressed between conditions of a GEO RNA-seq study
Resource: http://www.ncbi.nlm.nih.gov/geo/

Up-regulated or higher (496):
SERINC2, KMT2B, SQLE, ACTG1, LTBP3, PFKP, MED25, IHH, TCP1, TCF3, TPPP, PLCD3, HGS, HNRNPA1, PTMA, PIEZO1, TMEM250, TRIM31, SLC52A2, NCOR2, NACC1, RETSAT, POFUT1, SYNCRIP, NOL6,
PSMD2, MAP3K11, EIF4A1, ADRM1, KRT20, CSK, VASP, AHCY, MLLT1, ODC1, PPP1R16A, BZW1, TMEM184A, BRAT1, MYO1C, BOK, ACTN4, HDGF, RPL18, GPX4, MYH9, SIGMAR1, VARS1, HNRNPL, TLNRD1,
LMNA, MTSS2, LAD1, AGPAT2, SMPD4, EFNB1, POLD2, HSPBP1, INTS11, POLR2E, KRT13, ARHGAP29, UGT1A10, MT-ND1, CAD, TINAGL1, STK10, PFN1, SPRED1, DDX51, AKR1B10, SLC19A1, TNS3, EIF3C, EMP1,
FBXW5, MYC, RPUSD1, ERF, RHOT2, GNB2, PGAM1, EPHB6, ENGASE, ACSL5, TCF7, DGKZ, ABTB2, HNRNPU, TBL3, POLR1G, KLK6, EIF6, FBXL19, PRPF19, HSPH1, SCAP, KAT2A, EFHD2, SPATA13,
IRS2, CEBPA, NUDC, ZDHHC8, SET, PRELID3B, ACAP3, LETM1, ECH1, PHLDA3, AGO2, HSPA1A, KRT80, RHOB, METTL21A, IFRD2, NHSL3, BHLHE41, PKMYT1, FOXQ1, ELOVL1, GALNT2, BCL9L, TOR4A, BSG,
PCNX3, MKI67, DDX54, ACOT11, CCT2, ST6GALNAC4, PTPA, GAPDH, LRP5, BAG6, PCSK6, ANXA1, EPPK1, SAMD1, SLC25A22, HSP90AB1, HMGB1, TTLL12, RANGAP1, VCP, REPIN1, CIC, SPINT2, NHERF1, ADCY3,
NAPRT, PPP6R1, ROCK2, DOT1L, MT-CO1, MGAT4B, CCDC85C, RRP12, DNAAF5, KLF16, POR, NFE2L3, ANXA2, RECQL4, DPH2, AGRN, DDX21, EPB41L1, WDR90, MAP2K3, XPO6, PHRF1, EIF4G1, TUFM, IMPDH1,
DNM2, PGAM5, LMNB2, DHX34, TRNP1, CHERP, RAC1, PWWP2B, PUF60, AP3D1, TAGLN2, AQP3, CCT3, SCRIB, EEIG1, PTGES3, PHLDA2, ABCC1, CTBP1, ZMIZ2, FER1L4, MAFK, HMGCS2, MEX3D, RNF43,
PRR12, EIF5B, LRFN4, RNPEPL1, CDC20, POM121, MARVELD1, ITPK1, RAVER1, SMARCA4, ZNF703, CA12, VSIG10L, VOPP1, HSP90AA1, CEP170B, RBM38, EIF5A, CDH1, FBL, HSPA1B, NECTIN2, PPRC1, AKT1S1, APEH,
KARS1, TLE1, HSPA8, ENO1, IFFO2, ITGB4, CAPN2, BOP1, TSC22D1, UPK3B, NUCLEOLIN, VWA1, LDHA, PSME3, GSK3A, PTPRF, CLDN4, SRCIN1, FBXO41, PLK1, ITGA3, CCT5, TPX2, NOC2L, HSPA9,
HSPD1, DTX4, COASY, CDC42EP4, KRT8, KIAA2013, UBL4A, ACADVL, ADAM15, NOLC1, WNT11, CD151, SLC45A3, NAA50, RAD23B, NIBAN2, IRAK1, UBE2S, RNH1, SLC25A1, HNRNPC, TNFAIP2, SAMD4B, CHTF18, CLPTM1,
KHSRP, B4GALT2, CTSZ, NCLN, SRM, MAZ, ALDOA, MCM7, EIF3B, KRT19, KCNK5, FGFR4, TXNDC5, NELFB, CCDC86, HR, PLXNB2, SLC38A4, EPN1, GLB1L2, YBX1, EIF4H, UBE2M, HMGA1, ACAA1,
SAPCD2, MYBL2, FLNA, TJP2, KPNB1, NR2F2, SORD, SGK2, MAST2, PPP1R14B, SLC17A9, TFRC, MAL2, RPS6KA4, DDB1, ARHGAP27, CENPB, ARF1, RAI1, TUBA1C, DSG2, HSPG2, ANXA11, STK11, INTS1,
SLC25A39, CAPN15, GDE1, IPO4, ETFA, PPARD, CEACAM6, LRPPRC, MFSD12, HNRNPAB, GPC1, ST14, AP1B1, DVL1, POLG, COTL1, PSMD3, PPA1, DKC1, PKP3, HNRNPK, SLC4A2, FASTKD4, PPM1G, SNTB1,
RPS2, SERBP1, BIN1, NR2F6, TBC1D10B, TCOF1, CHKA, RAN, TNPO3, U2AF2, TPI1, SH3BP1, DEDD2, PFKL, ZNF598, AP2A1, SCAF1, SNRPB, CYC1, THBS1, SACK1H, MYBBP1A, SLC25A10, NOC4L, TUBB,
RHOU, FBRSL1, TONSL, PHLDA1, SSBP4, ESRRA, SLC38A9, SOWAHB, TRAF7, HSF1, PKD1P1, PLEC, TUBB4B, HCFC1, ITGA6, ARL6IP1, DDX11, TMEM201, GCN1, CFL1, ADAP1, TELO2, TNK2, CLUH, ARHGDIA,
PRMT1, PSMC4, SBF1, GSPT1, KIF1C, FPGS, FKBP4, TUBA1B, ADISSP, PIK3R2, POF1B, ATAD3A, SPIRE2, PRRC2A, DUS1L, PABPC4, MBD3, PAK4, PLIN4, GRWD1, HELZ2, MYADM, RUVBL2, POLRMT, HECTD1,
SLC2A4RG, TOMM40, HGH1, TPRN, RALY, FGFRL1, IGSF9, RIC8A, ZNF787, DNPEP, UNC13D, CSE1L, PRELID1, KCTD12, BCAR1, CAVIN1, LRRC59, KLHL21, RABL6, SLC6A8, RCC1, HPDL, PTBP1, MEPCE, EPHA2,
POLDIP2, ABHD2, ZFP36L2, UCP2, LYZ, CPSF1, SQSTM1, KRT18, LIPE, DGCR2, PGAP6, PAICS, ATP5F1B, ATAD3B, POLD1, PLEKHG6, EIF4G2, ABCE1, SPHK2, TPPP3, IPO5, GPI, RBM42, TNFRSF21, ARHGAP26,
ABCC3, FFAR4, CRIP2, PNPLA2, CCT6A, CCT7, CDK16, EPHB4, PABPC1, TRIM28, NECTIN1, PHB1, TRAP1, RPL8, SLC16A5, SLC12A7, STIP1, TRIM25, MLLT6, PA2G4, NPM1

Down-regulated or lower (497):
ABCA1, ABCA2, ABCC4, ABCD1, ABCG1, ABLIM1, AC010970, ACACA, ACLY, ACSL1, ACSL3, ACSL4, ACSS2, ACTB, ADAM19, ADAM8, ADAM9, ADAR, ADD1, ADGRG1, ADIPOR2, AFDN, AGFG2, AGR2, AJUBA,
AKAP9, AKR1C3, AL513122, ALDH1A1, ALDH3B1, ANO1, ANO9, ANXA13, ANXA4, AOC1, AP000769, AP2B1, APP, ARAP1, ARFGEF3, ARHGAP32, ARHGEF1, ARHGEF12, ASNS, ASPH, ATF4, ATF6B, ATP11A, ATP1B1, ATP2A3,
ATP2C2, ATRX, AXIN2, BAZ2A, BBX, BCAM, BCAS1, BPTF, BRD3, C1orf116, CA9, CALM1, CALR, CANT1, CANX, CAPN1, CAPN5, CARS1, CBX5, CCDC120, CCDC6, CCND1, CCNI, CCNL2, CD24,
CD276, CD59, CD63, CD82, CDC25B, CDCA7L, CERS2, CFTR, CHAC1, CHD2, CHD3, CHD4, CLEC3A, CLIC4, CLSTN1, CLSTN3, CLTC, CNOT12, COL9A3, COPA, COPB1, COPG1, CORO1B, CORO7, CREB3L1,
CRYBG1, CSRP1, CTDSP2, CTDSPL, CTNNA1, CTNND1, CTTN, CXADR, CYP2S1, CYTH2, DAB2IP, DAG1, DAP, DDAH2, DDIT4, DDR1, DDX17, DDX5, DEGS2, DENND11, DHCR24, DHFR, DLG3, DLG5, DMXL2,
DNAJC10, DNM1, DYNC1H1, DYRK1B, ECE1, EEF1G, EGFR, EHD2, EHF, EIF4B, EME2, EML4, EMP2, ENC1, EPHB3, EPRS1, EPS8L2, EPS8L3, ERBB2, ERBB3, EREG, ETS2, ETV4, FAM110C, FARP1,
FAT1, FDPS, FGF19, FGFR3, FLII, FOXA1, FOXO3, FTH1, FTL, G6PD, GABRP, GALNT3, GARS1, GASK1B, GATA2, GBF1, GCC2, GCNT3, GDF15, GFPT1, GLG1, GLUL, GNAI2, GNAS, GOLGB1,
GPR35, GPRC5A, GPRC5C, GPT2, GRAMD1B, GRN, GSE1, GSN, GTF2IRD1, H1-0, HDAC5, HDAC7, HDLBP, HES6, HID1, HLA-A, HLA-E, HMGCS1, HMGN2, HNF4A, HNRNPA2B1, HUWE1, IARS1, IDH1, IDH2,
IGF2, IGF2R, IL13RA1, IL22RA1, INAVA, INPPL1, INSIG1, IQGAP1, IQGAP3, IRF2BP2, IRS1, ITM2B, ITPR3, ITPRID2, IVNS1ABP, JMJD1C, JUP, KDELR1, KDM4A, KDM5C, KIAA1217, KIF13B, KIF5B, KLC4, KLF13,
KLF3, KLF5, KLF6, KMT2A, LAMB3, LDLR, LENG8, LGALS9, LGR4, LIMS2, LIPG, LMO4, LMO7, LMTK3, LPCAT1, LPCAT2, LPIN1, LPIN2, LRATD2, LRBA, LRCH4, LRIG1, LRP1, LRP10, LRP8,
LSS, LTBP4, MACF1, MADD, MALL, MAPK13, MARCKSL1, MARS1, MAT2A, MAVS, MBNL2, MCF2L, MED15, MFSD6, MGAT5, MICAL1, MID1IP1, MKNK2, MLXIP, MMP15, MROH6, MT-ATP6, MT-ATP8, MT-CO2, MT-CO3,
MT-CYB, MT-ND2, MT-ND4, MT-ND5, MT-ND6, MTATP6P1, MTHFD2, MTRNR2L1, MTRNR2L10, MTRNR2L12, MTRNR2L6, MTRNR2L8, MUC13, MUC2, MUC20, MUC5AC, MVD, MVP, MXD4, MYH14, MYL12B, MYO10, MYO5B, MYO6, MYORG,
NBEAL2, NCKAP1, NCKAP5L, NFE2L1, NHSL1, NQO1, NT5E, NUCB1, NUDT4, NUMA1, NYNRIN, OGA, OGT, ONECUT2, PABPC1L, PAM, PAPSS2, PARP14, PBXIP1, PCK2, PCSK9, PDIA3, PDZD8, PERP, PGD,
PGGHG, PHGDH, PI4KA, PKD1, PKN1, PKP2, PLCB3, PLCG1, PLEKHG2, PLK2, PLXNA1, PLXNA3, PLXNB3, PLXND1, PODXL, PPL, PRICKLE4, PRKDC, PRMT2IP, PRNP, PROM1, PROM2, PRRC2B, PRSS22, PRSS8,
PSAT1, PTK2, PTK7, PTPRH, PTPRK, PVR, PYGB, PYGL, RAB11A, RAB43, RAB5B, RAP1GAP, RASA4B, RASSF3, RBCK1, RBM3, RBMS2, RHBDF1, RNF145, RNF213, RP11-206L10, RPL10, RPL13A, RPL28, RRBP1,
RTN4, RTN4R, SARS1, SCD, SCNN1A, SDC1, SEL1L3, SEMA3B, SEMA3F, SERINC3, SERINC5, SERPINA1, SERPINB1, SESN2, SH3BP4, SH3D19, SH3KBP1, SHMT2, SIPA1L3, SLC12A2, SLC16A3, SLC1A5, SLC25A23, SLC25A29, SLC2A1,
SLC38A1, SLC38A2, SLC3A2, SLC43A1, SLC44A1, SLC44A4, SLC45A4, SLC7A1, SLC7A11, SLC7A5, SNRNP200, SNX33, SORL1, SORT1, SOX13, SOX4, SPDEF, SPINT1, SPPL2B, SPRED2, SPTAN1, SPTBN1, SPTLC2, SRC, SREBF1,
SREBF2, ST3GAL1, STAG2, STARD10, STAT6, STK39, STMN1, SULF2, SULT2B1, SYMPK, SYT8, TARS1, TBC1D17, TCIRG1, TFPI, TGM2, TIMP2, TJP1, TLE5, TLN1, TM7SF2, TM9SF2, TMBIM6, TMC6, TMEM123,
TMEM132A, TMEM135, TMEM54, TMEM63A, TMPRSS4, TMSB10, TMSB4X, TMX4, TNFRSF14, TNRC18, TNS1, TNS2, TNS4, TP53I11, TPCN1, TPM4, TPP1, TPT1, TRIB3, TRIM2, TRIM29, TRIM8, TSC22D4, TSKU, TSPAN1,
TSPAN8, TTYH3, TXNRD1, ULK1, USP54, USP9X, UTRN, VCL, VEGFA, VIL1, WARS1, WASF2, WDTC1, WLS, XBP1, YARS1, ZFAND5, ZFHX3, ZKSCAN1, ZMYM2, ZNF664, ZNF710

Study: GSE77039
